Set: CPC006 NCIH2073 6H-zm 336372-102.71
Species: Homo sapiens
Database: Enrichr library LINCS L1000 Chem Pert
Set type: genes differentially expressed after treatment with a drug or compound
Resource: https://clue.io/

Up-regulated or higher (91):
CASP10, TMT1A, CASP1, PDIA5, ANKRD40CL, ZZEF1, CEP72, GAR1, ZSCAN12, ZNHIT2, MLNR, ERG, CPNE3, CAPN10, PTPRC, CACNA1I, MTCL1, NR2E3, EHD1, KANSL2, BMP10, NUP188, BICD2, PPP4C, ATOSB,
IFNA2, GP2, MELK, ICMT, ASGR2, DMWD, AP2S1, SLC14A2, NEUROG3, HSPA1A, AURKA, KIF5B, ATXN2L, RETREG2, CDK13, CTNNA1, UFM1, CDC14B, OSBPL7, GZMK, NQO2, MAP2K2, MAPK14, RAB27A, FYN,
ZNF10, CYP51A1, CCND2, SLC26A1, TAF7L, CLDN7, ART3, TCF21, HSP90B1, SHTN1, ZSCAN16, BBX, CIB2, OPRM1, ADCK2, FPGS, ATP9A, EPOR, LAMB4, INO80B, ARIH1, CANX, AQP1, KLF3-AS1, CNOT4,
CD55, PAX8, DICER1, RREB1, PHGDH, EIF1AX, AFF1, PVR, NUP37, PNLIPRP2, DHTKD1, ITSN1, BRCA2, ZYX, NPFFR1, SFN

Down-regulated or lower (58):
ABCC6 ABCC8 ADA ADAMTS2 AFM ARAP2 ARF6 ARID4B ARMH3 ASB4 ASCL1 ASF1B B4GALT3 BABAM2 BBOX1 BEX4 C19orf53 CACNB2 CALCRL CASKIN2 CCHCR1 CDC45 CEP290 CEP97 CHD3
CHERP CHRNA2 CLN3 COG7 COPS8 CRYZ CXCR1 CYP2R1 DELEC1 DIDO1 FN1 GNAS GNG5 GRM1 GUF1 GYG2 HNRNPH2 KANSL1L LOXL1 MROH9 MYBL2 MYC MYO1F NOTCH1 OR2J3
OXCT1 PAN2 PRKAR1B PRL SPDL1 TRIB3 UBE3C UBR7
